# CEP44

Organism: Homo sapiens
Source: Harmonizome dataset CM4AI KOLF21J CRISPRi Gene Perturbation Atlas
Set type: gene perturbation
Association: gene-gene perturbation associations by differential expression of gene A following perturbation of gene B
Measurement: gene expression by RNA-seq

centrosomal protein 44kDa.  (NCBI Entrez Gene Database, 80817)

Increased expression (37):
- PLSCR4 (phospholipid scramblase 4)
- TMEFF2 (transmembrane protein with EGF like and two follistatin like domains 2)
- ZNF512B (zinc finger protein 512B)
- COL6A3 (collagen type VI alpha 3 chain)
- GHRHR (growth hormone releasing hormone receptor)
- NRTN (neurturin)
- FASTKD3 (FASTK mitochondrial RNA regulator 3)
- KRT7 (keratin 7)
- H2AZ1 (H2A.Z variant histone 1)
- SLC25A30 (solute carrier family 25 member 30)
- ONECUT2 (one cut homeobox 2)
- EFEMP1 (EGF-like fibulin extracellular matrix protein 1)
- SRC (SRC proto-oncogene, non-receptor tyrosine kinase)
- TNFSF13B (TNF superfamily member 13b)
- DEPDC1 (DEP domain containing 1)
- FLT3LG (fms related receptor tyrosine kinase 3 ligand)
- TRMT9B (tRNA methyltransferase 9B (putative))
- CARMIL3 (capping protein regulator and myosin 1 linker 3)
- TRMO (tRNA methyltransferase O)
- DOK6 (docking protein 6)
- ADAMTS15 (ADAM metallopeptidase with thrombospondin type 1 motif 15)
- TSC22D4 (TSC22 domain family member 4)
- SLC4A5 (solute carrier family 4 member 5)
- RNFT1 (ring finger protein, transmembrane 1)
- DPEP3 (dipeptidase 3)
- GP1BA (glycoprotein Ib platelet subunit alpha)
- CCDC196 (coiled-coil domain containing 196)
- TMEM187 (transmembrane protein 187)
- TBC1D2B (TBC1 domain family member 2B)
- MGAT5B (alpha-1,6-mannosylglycoprotein 6-beta-N-acetylglucosaminyltransferase B)
- STARD13 (StAR related lipid transfer domain containing 13)
- LGR6 (leucine rich repeat containing G protein-coupled receptor 6)
- PACRG (parkin coregulated)
- ZBTB9 (zinc finger and BTB domain containing 9)
- OMD (osteomodulin)
- ZNF57 (zinc finger protein 57)
- SLFNL1 (schlafen like 1)

Decreased expression (49):
LOXL1 PPP1R11 ECHDC2 ZNF444 NLE1 GRM4 RSKR MAN2B1 TMC6 RALGAPA1 ADCY1 PTPN21 ACOT9 TTI2 CAVIN1 FANCF SOCS5 CHTF18 ATPSCKMT ZNF845 ATP6V0D1 MAPKBP1 PLD2 GADD45A PTPN6
PIGQ BCAP29 ZNF598 PTPN23 ANKRD54 SEMA4C CTSL KCTD13 BICDL1 DGCR8 BNIP3 IRAK4 TMEM87B MAFG URGCP PHKB MAP2K5 TSKU KIF20A PRMT2IP CHAF1B ARHGAP33 ABCB8 RCOR3
